Silenced gene: ZBTB8OS
Species: Homo sapiens
Database: CM4AI KOLF21J CRISPRi Gene Perturbation Atlas, Harmonizome

Up-regulated genes (285):
ABCC8, ACADVL, ACOX1, ADAM9, ADAMTS7, AFTPH, AGAP6, AKR7A2, ALKBH2, ANKRD40, ANO10, AP4E1, APBA2, ARL13B, ARMH3, ASL, ASNSD1, ASPG, ATG2B, ATP13A2, ATP6V0A2, ATP8A1, ATP8A2, BAG4, BBS2,
BGLAP, C2, C3orf52, C7orf25, CA11, CABLES2, CABP1, CALCOCO2, CBLL1, CC2D1A, CCDC102B, CCDC146, CCDC69, CDC25A, CDC37, CDH8, CEP55, CEP85, CFAP77, CFAP97, CFLAR, CHIC2, CHPF, CIBAR1, CLDN4,
CLRN1, CLSTN3, CNOT6L, COL10A1, COL21A1, COL4A5, COX11, CRELD1, CSK, CXXC1, CYTH1, DDX59, DECR1, DENND4B, DNAJB1, DNAJC24, DNPH1, DOCK8, DPM1, DPM3, DPYSL5, DYNC1I1, DYRK1B, EEPD1, ELAVL1,
EMC3, EML1, EML2, ENTPD2, EPHB1, ERCC6, EXD2, FAM107B, FAM162B, FANCB, FASTKD5, FBRS, FLOT1, FOXH1, FRMD3, FTCDNL1, GABRP, GDAP1, GDAP2, GEN1, GFM2, GIPC1, GLIPR1, GLIPR2, GMIP,
GOPC, GPANK1, GPSM2, GRHPR, GRM1, GTPBP6, H2BC5, H3C10, H3C7, HADHA, HDDC3, HEPH, HNRNPK, HROB, HSD17B7, HTT, IER3, IFT81, IL17D, ING2, IQSEC2, IRF3, ITGA7, ITPRIPL2, KCNH8,
KCNQ1, KIF3A, LANCL1, LGALS3BP, LIPE, LLGL1, LPIN2, LRP11, LRRC37A2, LTBP3, MAN1C1, MAP2K2, MAP3K12, MAPDA, MGRN1, MICOS13, MIGA2, MIS12, MLXIPL, MOV10, MRPL35, MRPS18B, MRPS18C, MTHFS, MXD4,
NAAA, NAGLU, NBPF11, NCAM2, NEFM, NFASC, NFE2L1, NIF3L1, NPC1, NPM3, NPTXR, NUDT5, NUP58, ODAD4, OGFRL1, OTULIN, P2RY11, PCDHA1, PCGF1, PCP4L1, PDE4B, PELP1, PI4K2B, PID1, PIGN,
PIK3R2, PLCG1, PLEKHF1, PLEKHH1, POLR3D, POU6F2, PPIL2, PPWD1, PRIM1, PSME2, PSMF1, PTGFRN, PTGR2, PYCARD, QSOX1, RAB11B, RAB11FIP2, RAB33A, RAD51D, RAD9A, RANGRF, RASSF7, RBBP7, RBBP8, RFNG,
RNF141, RNF214, ROBO2, RPRML, SAFB2, SAMD1, SAMD8, SETBP1, SETD4, SETD6, SGO1, SGSM3, SH3RF3, SKI, SLC10A3, SLC15A2, SLC16A2, SLC25A23, SLC4A4, SMAD6, SMCR8, SMDT1, SMIM10L2A, SMN2, SMTN,
SNAP47, SNX3, SRGAP2, SRGAP2B, STIL, STK11, STXBP5, SVIP, SWAP70, SYNGR1, SYT16, TADA1, TBXAS1, TCHP, TGFBR3L, THAP6, THAP7, THBS3, TM6SF2, TMEM129, TMEM245, TMEM50B, TMEM65, TOGARAM1, TOMM7,
TOPORS, TRAPPC4, TRIB1, TRIM4, TSPAN13, TSPAN9, UBTD2, UBXN11, UCHL3, USP3, USP6, VAC14, VPS53, VRK3, WDR35, XKR4, XRCC3, YIPF2, ZBTB25, ZC3H8, ZDHHC22, ZFP3, ZNF347, ZNF567, ZNF574,
ZNF580, ZNF585A, ZNF613, ZNF678, ZNF708, ZNF747, ZNF850, ZNG1E, ZNHIT2, ZNRD2
